Organism: Homo sapiens
Source: Harmonizome dataset LINCS L1000 CMAP Signatures of Differentially Expressed Genes for Small Molecules
Set type: small molecule perturbation
Association: gene-small molecule associations by differential expression of gene following small molecule perturbation
Measurement: gene expression by L1000 assay

Increased expression (52):
TMPRSS3, NID2, GPX3, SYNE2, MAOB, CBLB, CHIC2, GBP2, VCAM1, GULP1, IL6ST, TFPI, CXCR4, TSC22D3, NFIL3, DNAJC12, TCN1, SERPINB9, ADGRG6, CAV2, TJP2, TUSC3, FGB, FGA, PTK2,
CDKN1C, MME, PLAAT4, TNFSF10, HBP1, GJA1, ALOX5, CITED2, NR3C1, IRS2, APOD, PDK4, SERPINA3, PRG2, EFNA1, STOM, 1060P11.3, ARID5B, RBPMS, DEPP1, BNIP3L, TNS3, CD40, VAV3, TFPI2,
BCL6, FOXN3

Decreased expression (59):
POLR1C, AMD1, YRDC, CEACAM5, DDX21, UTP3, HBEGF, DUSP4, HSPA8, LPXN, HMGCS1, RRS1, SATB1, DKK3, FOSL1, PODXL, IER2, CCND1, SRSF7, HSP90B1, HSPA1A, KRT6A, RNPS1, SPRY2, CHORDC1,
NIP7, PHLDA1, MAT2A, SYNCRIP, PLAUR, SRSF1, LRP4, PI3, FEZ1, LEF1, IL1B, AGAP1, SPRR1A, KCTD5, FKBP11, MYC, ADRB2, SFN, GLIPR1, JMJD6, ODC1, GLS, SATB2, KRT6B, HSPH1,
SRSF5, SPRR3, SPRR2B, TOR1A, DUSP6, KRT13, KRT5, ENC1, CDC25A

Gene list: BRD-A18328003_GDC-0980_MCF10A_3_h_3.33_um
